# CPC004 VCAP 6H-altrenogest-10.0

Organism: Homo sapiens
Source: Enrichr library LINCS L1000 Chem Pert
Set type: genes differentially expressed after treatment with a drug or compound
Resource: https://clue.io/

Up-regulated or higher (60):
- AAGAB (alpha and gamma adaptin binding protein)
- ABCA5 (ATP binding cassette subfamily A member 5)
- ABI2 (abl interactor 2)
- ADCYAP1 (adenylate cyclase activating polypeptide 1)
- AKAP13 (A-kinase anchoring protein 13)
- AKR1C3 (aldo-keto reductase family 1 member C3)
- ALOX5 (arachidonate 5-lipoxygenase)
- AMDHD2 (amidohydrolase domain containing 2)
- APBB2 (amyloid beta precursor protein binding family B member 2)
- ARID5B (AT-rich interaction domain 5B)
- ATP11B (ATPase phospholipid transporting 11B (putative))
- BCAT1 (branched chain amino acid transaminase 1)
- BTG3 (BTG anti-proliferation factor 3)
- CCDC144A (coiled-coil domain containing 144A)
- CCDC93 (CCC complex scaffolding subunit CCDC93)
- CCKAR (cholecystokinin A receptor)
- CD8B (CD8 subunit beta)
- CFH (complement factor H)
- COPZ2 (coat protein complex I subunit zeta 2)
- DCTN5 (dynactin subunit 5)
- DDIT4 (DNA damage inducible transcript 4)
- DEXI (Dexi homolog)
- DLGAP4 (DLG associated protein 4)
- DNAH3 (dynein axonemal heavy chain 3)
- DNAI2 (dynein axonemal intermediate chain 2)
- DNAJC12 (DnaJ heat shock protein family (Hsp40) member C12)
- DPM2 (dolichyl-phosphate mannosyltransferase subunit 2, regulatory)
- DSG2 (desmoglein 2)
- EHD2 (EH domain containing 2)
- EPS15 (epidermal growth factor receptor pathway substrate 15)
- EZH1 (enhancer of zeste 1 polycomb repressive complex 2 subunit)
- FRZB (frizzled related protein)
- GLI2 (GLI family zinc finger 2)
- GSTZ1 (glutathione S-transferase zeta 1)
- HNF4G (hepatocyte nuclear factor 4 gamma)
- IFNA2 (interferon alpha 2)
- IL16 (interleukin 16)
- IL6ST (interleukin 6 cytokine family signal transducer)
- IPO9 (importin 9)
- ITPR1 (inositol 1,4,5-trisphosphate receptor type 1)
- LIMCH1 (LIM and calponin homology domains 1)
- LOXL1 (lysyl oxidase like 1)
- LRP10 (LDL receptor related protein 10)
- MBNL1 (muscleblind like splicing regulator 1)
- NOL3 (nucleolar protein 3)
- PAK6 (p21 (RAC1) activated kinase 6)
- PCGF2 (polycomb group ring finger 2)
- PIGH (phosphatidylinositol glycan anchor biosynthesis class H)
- PLS1 (plastin 1)
- PPARG (peroxisome proliferator activated receptor gamma)
- PPP1CC (protein phosphatase 1 catalytic subunit gamma)
- PUDP (pseudouridine 5'-phosphatase)
- RAB11B (RAB11B, member RAS oncogene family)
- RASGRF1 (Ras protein specific guanine nucleotide releasing factor 1)
- SORBS3 (sorbin and SH3 domain containing 3)
- SPDL1 (spindle apparatus coiled-coil protein 1)
- ZWILCH (zwilch kinetochore protein)
- ZWINT (ZW10 interacting kinetochore protein)
- ZXDB (zinc finger X-linked duplicated B)
- ZXDC (ZXD family zinc finger C)

Down-regulated or lower (66):
- ACTB (actin beta)
- DDX47 (DEAD-box helicase 47)
- IER3IP1 (immediate early response 3 interacting protein 1)
- BEX4 (brain expressed X-linked 4)
- RBM15B (RNA binding motif protein 15B)
- RPL39L (ribosomal protein L39 like)
- CRK (CRK proto-oncogene, adaptor protein)
- ZNF862 (zinc finger protein 862)
- TCEA2 (transcription elongation factor A2)
- TRIB1 (tribbles pseudokinase 1)
- GFPT1 (glutamine--fructose-6-phosphate transaminase 1)
- NPEPL1 (aminopeptidase like 1)
- FKBP4 (FKBP prolyl isomerase 4)
- KRTAP2-4 (keratin associated protein 2-4)
- RADX (RPA1 related single stranded DNA binding protein, X-linked)
- SPAG7 (sperm associated antigen 7)
- VARS1 (valyl-tRNA synthetase 1)
- C6 (complement C6)
- TMEM97 (transmembrane protein 97)
- NPR2 (natriuretic peptide receptor 2)
- CRISP3 (cysteine rich secretory protein 3)
- CD164 (CD164 molecule)
- IDH2 (isocitrate dehydrogenase (NADP(+)) 2)
- PSMG1 (proteasome assembly chaperone 1)
- PTPRF (protein tyrosine phosphatase receptor type F)
- LHX1 (LIM homeobox 1)
- COCH (cochlin)
- AKAP13 (A-kinase anchoring protein 13)
- REEP4 (receptor accessory protein 4)
- SKIC2 (SKI2 subunit of superkiller complex)
- CDC14A (cell division cycle 14A)
- MTMR7 (myotubularin related protein 7)
- ANK2 (ankyrin 2)
- SMNDC1 (survival motor neuron domain containing 1)
- ICAM3 (intercellular adhesion molecule 3)
- PRAMEF11 (PRAME family member 11)
- IL27RA (interleukin 27 receptor subunit alpha)
- ATG12 (autophagy related 12)
- SPTAN1 (spectrin alpha, non-erythrocytic 1)
- GPAA1 (glycosylphosphatidylinositol anchor attachment 1)
- C1orf21 (chromosome 1 open reading frame 21)
- CDKN2D (cyclin dependent kinase inhibitor 2D)
- COBLL1 (cordon-bleu WH2 repeat protein like 1)
- HSPA1A (heat shock protein family A (Hsp70) member 1A)
- FOLR3 (folate receptor gamma)
- ZNF148 (zinc finger protein 148)
- FTSJ1 (FtsJ RNA 2'-O-methyltransferase 1)
- RBM6 (RNA binding motif protein 6)
- AFF1 (ALF transcription elongation factor 1)
- IL1R1 (interleukin 1 receptor type 1)
- AP1S1 (adaptor related protein complex 1 subunit sigma 1)
- TCP10L (t-complex 10 like)
- HDGFL3 (HDGF like 3)
- AKT1 (AKT serine/threonine kinase 1)
- ALG12 (ALG12 alpha-1,6-mannosyltransferase)
- REEP5 (receptor accessory protein 5)
- PRKCD (protein kinase C delta)
- EMC6 (ER membrane protein complex subunit 6)
- EIF1 (eukaryotic translation initiation factor 1)
- NUP160 (nucleoporin 160)
- ARHGAP15 (Rho GTPase activating protein 15)
- ERN1 (endoplasmic reticulum to nucleus signaling 1)
- SYNRG (synergin gamma)
- SYNGR3 (synaptogyrin 3)
- BABAM1 (BRISC and BRCA1 A complex member 1)
- TNIP1 (TNFAIP3 interacting protein 1)
